BRD-K03406345_azacitidine_HT29_24_h_3.33_um
Homo sapiens, Harmonizome dataset LINCS L1000 CMAP Signatures of Differentially Expressed Genes for Small Molecules

Set type: small molecule perturbation
Association: gene-small molecule associations by differential expression of gene following small molecule perturbation
Measurement: gene expression by L1000 assay

Increased expression (41):
TOB1, PHGDH, ASAP2, PDE8B, SULF1, PLAAT3, VLDLR, EPB41L4B, EIF4EBP1, 1060P11.3, SOX9, GOLGA8A, ZBTB18, SPINK1, GPX4, CDH11, PLOD2, TPD52L1, METRN, PLAAT4, GABRE, SCD5, GPX3, IFI6, CILP,
NTRK2, H2BC4, AKR1C3, MAGED1, IGL, PEX11A, CCN2, RARRES1, SQSTM1, NIBAN1, POSTN, NQO1, MFAP5, ASNS, ISG15, TFAP2B

Decreased expression (41):
- ACP5 (acid phosphatase 5, tartrate resistant)
- ALDH8A1 (aldehyde dehydrogenase 8 family member A1)
- ALOX15B (arachidonate 15-lipoxygenase type B)
- ARG1 (arginase 1)
- ASCL1 (achaete-scute family bHLH transcription factor 1)
- CCNB1 (cyclin B1)
- CD74 (CD74 molecule)
- COL18A1 (collagen type XVIII alpha 1 chain)
- COPS7A (COP9 signalosome subunit 7A)
- CORO1A (coronin 1A)
- CYP2A6 (cytochrome P450 family 2 subfamily A member 6)
- DHRS1 (dehydrogenase/reductase 1)
- FABP5 (fatty acid binding protein 5)
- FBLN1 (fibulin 1)
- FGFR3 (fibroblast growth factor receptor 3)
- GPNMB (glycoprotein nmb)
- HMGCS1 (3-hydroxy-3-methylglutaryl-CoA synthase 1)
- HP (haptoglobin)
- HSPB1 (heat shock protein family B (small) member 1)
- ID3 (inhibitor of DNA binding 3)
- ID4 (inhibitor of DNA binding 4)
- IGF1 (insulin like growth factor 1)
- LOC100505650
- MSMB (microseminoprotein beta)
- MSMO1 (methylsterol monooxygenase 1)
- NEB (nebulin)
- NEFH (neurofilament heavy chain)
- NFATC3 (nuclear factor of activated T cells 3)
- PON3 (paraoxonase 3)
- PXMP2 (peroxisomal membrane protein 2)
- RARRES2 (retinoic acid receptor responder 2)
- SERPING1 (serpin family G member 1)
- SLC39A6 (solute carrier family 39 member 6)
- SLC47A1 (solute carrier family 47 member 1)
- SPON2 (spondin 2)
- TACSTD2 (tumor associated calcium signal transducer 2)
- TMEM176A (transmembrane protein 176A)
- TMEM176B (transmembrane protein 176B)
- TUBB2A (tubulin beta 2A class IIa)
- TUBB2B (tubulin beta 2B class IIb)
- XIST (X inactive specific transcript)
